Silenced gene: MINPP1
Species: Homo sapiens
Database: CM4AI KOLF21J CRISPRi Gene Perturbation Atlas, Harmonizome

Up-regulated genes (245):
ABCB11, ABCC11, ACOD1, ACTL10, ACVRL1, AFM, ALKBH5, ALX4, ANXA2R, AOC1, APOBEC3A, APOBEC3H, APOBEC4, APOL1, APOOL, AQP4, ARMH2, ARMS2, ASB10, ASCL1, ASL, BMF, C11orf97, C1orf105, C1orf174,
C7orf57, CALHM5, CARD16, CATIP, CBX8, CD300LG, CD68, CDK2AP1, CDKN1A, CDT1, CFAP74, CHRNA2, CHRNA6, CIAPIN1, CIMIP2A, CLDN22, CLMP, CLRN1, CMIP, CMPK2, CNGB1, CPLX3, CTSC, CTSS, CYB5R3,
CYP20A1, CYSLTR1, DCT, DKK1, DLL4, DNAJB13, DPEP2, DUOXA1, EGR3, EPAS1, ETV3L, EVPL, FAM177B, FAM228A, FAM240A, FAM240C, FAP, FCGBP, FGD2, FOXD3, GABRA4, GAD2, GADL1, GAL, GALNT15,
GALNT8, GATAD2B, GCC1, GIMAP4, GIP, GJB1, GLIPR1L2, GLRA3, GLUD2, GOLGA7B, GPR4, GPR61, GPT2, GRAPL, GRIFIN, GRIN1, GUCY1A1, H3C14, HEATR9, HMGN3, HNRNPA1L3, HRG, HTN1, IDH1, IK,
IL10RA, IL12A, IL12B, IL37, IQCN, ITGB6, ITPRIP, JAML, KCNC4, KCNIP3, KCNK18, KIF2B, KLHL1, KLK5, KRTAP10-7, KRTAP5-2, LANCL2, LCT, LITAFD, LPP, LRRC43, LTB4R2, LVRN, LY6G6D, MAB21L3,
MAGED4, MC5R, MCHR1, MIEF1, MIP, MLC1, MPDU1, MRC1, MS4A13, MS4A4A, MSANTD5, MUC22, MYEOV, MYOM3, NAA11, NAPSA, NLRP7, NPHS2, OR10AG1, OR14A2, OR2A25, OR2J2, OR4M2, OR52N4, OR56B2,
PALLD, PANX3, PARP15, PCBD1, PCGF5, PDCD1LG2, PET117, PHGR1, PLA2G12B, PLEKHA7, PLEKHG7, PNPLA4, POF1B, POTEA, POTED, POU4F1, PRR15L, PSG4, RAI2, RAMP1, RDH8, RFX5, RGS13, RLN3, RPL7L1,
SAA2, SCG2, SCN10A, SCNN1G, SERPINB2, SH3KBP1, SH3TC2, SHC4, SIX2, SKOR2, SLC15A5, SLC22A11, SLC23A3, SLC25A41, SLC26A1, SLC28A1, SLC28A2, SLC6A4, SLFN12L, SLITRK1, SOWAHB, SOX1, SPAG8, SPINK14, SPMAP1,
SPMIP10, SPMIP4, SPRR1B, SPRR2G, STAP1, STOML3, SYT15, SYT17, SYTL4, TAS2R4, TBX20, TEX261, THBD, TIMM23B, TMEM106C, TMEM11, TMEM217, TMEM219, TMEM233, TMEM86A, TMPRSS11F, TNFAIP8L2-SCNM1, TNFRSF14, TNFRSF19, TRIM16,
TRIM55, TRPV6, TSNARE1, TSPAN13, TSPAN32, TSSK1B, TUBGCP2, VN1R5, ZBTB4, ZC3H12D, ZFP1, ZNF106, ZNF132, ZNF366, ZNF436, ZNF503, ZNF560, ZNF567, ZP2, ZPLD1
